# AF-11-IL39_10uM

Organism: Homo sapiens
Source: Harmonizome dataset NIBR DRUG-seq U2OS MoA Box Gene Expression Profiles
Set type: drug perturbation
Association: gene-drug perturbation associations by differential expression of gene following drug perturbation
Measurement: gene expression by RNA-seq

Dose=10uM, (S)-2-Methyl-1-((4-methyl-5-isoquinoline)sulfonyl)-homopiperazine, PKC Kinase nhibitor;ROCK gene inhibitor targeting PRKACA, ROCK1, ROCK2 (Novartis, 448043)

Increased expression (141):
CRYAB, KRT17, ID3, CDPF1, NNMT, CST3, MYL2, SMIM29, SDC4, ITGB5, C19orf33, RPLP2, GDF15, PHPT1, GUK1, ATP6V0B, SAA2, RHOC, IGFBP7, C11orf24, INSL4, PHLDA3, BAX, FST, FDXR,
KRT18, RHOG, GLRX, TRIP6, NECTIN4, KISS1, RPS19, HAPLN1, SERF2, SELENOM, RPL35, RPLP1, PLCB3, RPS15, MFAP5, FAU, SSR3, SCG5, ADGRA1, ITGA3, NINJ1, RPL18A, SUGCT, TIMP1, FES,
AUP1, MIMS2, RPS9, PARD6G, CYFIP2, UBA52, RBBP8NL, CD59, RABAC1, PLPP2, F2R, BCL2L1, ZNHIT1, TP53I3, SSR4, SCAND1, CTSL, PSMB8, MYEOV, IFITM3, AKR1A1, CMBL, MCM4, ZNF593, DMBT1,
RPL18, BTG2, COX6B1, SYTL1, NPC2, AP1S1, PHC2, RPL19, MFGE8, KRT81, MMP9, SERPINE1, RPS3, TGFA, HDAC5, NDUFB7, ARPC4-TTLL3, SPNS1, SYTL3, COMTD1, YIF1A, MYL12A, LMNA, COX4I1, LRPAP1,
ESM1, ITPA, HRNR, SMOC1, RPS13, CYSTM1, MRPL13, MVP, MZT2B, GAPDH, POLR1D, PPIB, RPL28, FAAP20, ALOX5, CCL3, VASP, C12orf57, ANTXR1, SESN2, RFNG, SEC14L2, RPS27, DLGAP4, RNASEK,
FRMD6, MICOS13, TPST1, BEX2, PFDN5, CMTM3, C6orf15, IL18, TMEM45A, IER3, PIGT, DDOST, GSTP1, LCE1B, CD63, MYDGF

Decreased expression (76):
RRM2, DHRS2, JPT1, TPM1, EDN2, RAB7B, PTMA, ZWINT, CDC6, PFDN1, ID1, PIF1, SUMO2, FEN1, CROCC, STMN1, FTL, SLC25A21, TMEM37, PCLAF, CPA4, HNRNPAB, MKI67, MARCKSL1, COTL1,
UBE2C, ELAVL1, SCX, TK1, TMSB4X, CENPM, RHNO1, KRT80, TOP2A, CLPTM1L, COL1A1, MAPRE2, CDK4, MXD3, CDKN3, KTN1, MCM3, AP1M2, FSTL1, RARRES2, KDM1A, MRGBP, RNPS1, CALB2, MCM7,
LAGE3, MTHFD2, HSD17B4, BIRC5, PPP1CC, PARD3, MELK, PRAME, AUNIP, CENPO, TEDC2, DDX60L, ZCRB1, C1QTNF2, CDKN2D, PSRC1, CA12, SACK1D, GLRX5, HJURP, JTB, FBXL3, TCF7L1, CYB5A, TMEM14A,
ANLN

Link: https://pubchem.ncbi.nlm.nih.gov/compound/448043
